# CEBPD (DataSet_01_74)

Organism: Homo sapiens
Source: KnockTF
Method: differential expression after knockdown or knockout of a transcription factor or cofactor; direction is not given

Most changed genes, in the source's order (500):
GDF15, INHBE, TAC1, TXNIP, S100P, ASS1, UTS2, CNTN4, DDIT3, NUPR1, ALDH1L2, SERPIND1, TSLP, PCK2, TRIB3, ECM2, NIBAN1, IL24, MMP1, CTH, MIX23, UPP1, ITGA1, SLC3A2, AREG,
SGCG, SYT1, SLC7A5, SESN2, ATF3, SLC22A15, BEX2, CEBPD, KRT81, PPP1R15A, CEBPG, CCNA1, GBA3, DDIT4, RBCK1, SLC7A11, NFIL3, TMEM154, SCG5, CAMTA2, ARRDC4, C19orf33, MAP1B, LCN2, CLDN1,
LOC400655, DAPK1, CXCL3, GADD45A, UBE2QL1, ABHD14B, SOCS2, TLR4, ADAM19, SARS1, ARHGEF2, MMP10, LRRC17, VEGFA, KIAA0040, LONRF2, CHAC1, LIF, GDA, EGR1, KLF5, MACROD1, SLFN5, CEBPB, GPI,
HMGA2, LEMD1, RHOF, LARP6, MID1IP1, CBS, DDR2, RDH10, MMP8, OPHN1, NEFL, DNAJC17, MRPL2, PSPH, JDP2, FOXD3, TMEM64, PHGDH, ZNF580, BCAT1, HAS3, ABTB3, TMEM192, PTPRH, ANKFN1,
CCPG1, IL20RB, TM7SF2, FBXO17, XYLT1, HINT3, XAB2, ODAD4, AKNA, SERPINF1, ID2, HCFC1R1, TGFBR3, LNX1, EEF1A2, LIN28B, PKN1, H2AC6, ARC, GINS4, PMAIP1, IL17RD, SLC31A1, CXCL2, PDIA4,
EPHX1, GFPT1, SLC43A1, CFAP263, NUDT7, MKNK2, TUBE1, KCNT2, PPDPF, STIM2, ALDOC, A2M, PTOV1, ISL1, TP53, PTX3, BST2, IL18, SFT2D2, GRINA, GABRG1, VSNL1, DUSP5, GARS1, NUCB2,
ATG12, RPS6KA2, ETS1, PLPP4, MICAL2, SLC33A2, ADGRL4, F2RL1, LYPD1, PNKP, TMEM268, PYCR1, C3AR1, POMZP3, HDDC3, PDGFA, TRIM25, LRRC23, COL15A1, H2AC25, LHX8, BFSP1, IFITM1, PI15, AIM2,
HERPUD1, SH2D1B, KLF4, PTPRZ1, PFKP, AHNAK2, RCAN1, TAGLN3, CNOT3, PIGL, RNF182, PLXNB3, YARS1, KRT80, TMEM42, RHBDD1, AARS1, GLTPD2, PDGFD, ARL2, PCDH7, COL6A2, LONP1, STRN4, MAZ,
MAP2K2, PHLDA3, PLTP, CPT1C, ERN1, VAT1L, NCEH1, HKDC1, CA9, SALL1, MORN4, P3H4, PRSS12, PRKAB2, ZBED3, NTS, EFEMP1, RDM1, GPT2, OLFML3, TMPRSS15, GOT1, SCD5, SMAD7, NRSN2,
CHCHD10, HSD17B8, PPP1R1B, CLIP2, CTHRC1, COL8A1, SNAP25, IL10, GSTZ1, PRSS33, AZGP1, RBM47, ANXA11, CES1P1, NEBL, CDC42EP5, SERPINE1, H1-0, RAD23A, WNT5A, EML1, SHMT2, H3-3A, IGFBP4, S100A1,
IGF2BP3, NCAM2, BLTP3A, TPM4, SELENON, ENC1, AADAT, PELO, GLDC, NOTCH2, PCDH9, NAT14, CCNB1IP1, MYL5, SMOX, DPM3, SAT1, OR51B4, TSPAN12, IL12A, NFIX, AVPI1, STT3A, AGTR1, DNER,
ZNF528, CDC6, CCDC106, HIBADH, RNF187, HOXA1, CHD2, DNAJA1, DNM1, SPOCK1, TPRA1, DSN1, NT5M, R3HDM2, PLAT, GRB10, TAPBP, SLC7A1, MIDN, TGIF1, PPM1E, AKR1A1, BRI3BP, SNAPC1, STC1,
RALY, AEN, SCAMP4, PLCB4, CARM1, CEP70, DLEU2, PYROXD2, LOC374443, SLC44A2, MTA1, PLOD1, ZNF513, CCR10, ARHGEF26, SH3RF3, DNAH14, ANKRD45, SUSD5, RPL39L, H1-2, JAG1, WARS1, ZNF670, POLE2,
TGFB1I1, GRAMD1A, SFN, CCNE2, LINGO2, ACOT13, TOX2, PLAGL1, POPDC1, JUN, SOD2, ELAVL2, DIXDC1, CDK18, MREG, PIK3R2, ANK2, BHLHE40, SYTL2, ATP5F1D, HBE1, PLEKHA1, MSL2, AMFR, BARX1,
VNN2, IL7, MAP3K9, PPP2R1B, IMPACT, TMEM129, MASTL, RGL1, ORC6, FABP6, EPHA2, SMARCB1, PCGF1, STAC, RAVER1, FAM24B, KRT15, SORCS1, CCDC78, KLF13, RTN2, CDH19, KRT8, SDSL, FAM13B,
LRP5, SLC1A3, STAP2, TMEM170B, SPP1, INHBA, FLNA, CCN1, GPX7, PPP1R14C, MYH15, SPAG4, HSDL1, PIP5K1C, JOSD2, HSPH1, PTPDC1, CEMIP2, GNL3L, TFRC, NR2F1, EDNRB, ZNF205, BDNF, CYP4X1,
AP2A1, SLC37A4, PRPF40B, ZNF326, CCL27, EIF5A2, ALPK2, DCTPP1, PNPLA6, NETO2, HSPB8, CUX1, GLIS2, PCCB, E2F8, CLDND2, BRSK1, EIF5, MAD2L2, CARS1, CDK2, ZNF581, HMG20B, NKIRAS1, C1QTNF12,
BLVRB, ATP13A2, FBXO33, SLC7A6, EEF2, STON1, NDUFAF3, ZNRF3, TFE3, TNFRSF21, SNHG32, MRPL54, CCDC138, DSCC1, ZNF551, EDARADD, INAFM1, EPDR1, TMEM200B, DUOXA2, SUPT3H, PFKFB3, CARNMT1, LYPD3, ZNF358,
OXGR1, HNF4G, PXDN, JSRP1, CHCHD5, RNPEPL1, ATP9A, KCTD12, PDLIM2, LETMD1, PAM16, BNC2, SLC1A5, NR1H3, FRMD6, PLPP3, PALM2AKAP2, TMEM181, PRNP, IGSF8, TMEM187, LOC389765, BCL2A1, E2F7, LOC100190986,
ISG20L2, RGS2, ORC1, FXYD7, ACBD6, UQCC3, IRF2BP2, PIK3C2B, CHORDC1, FBLL1, CEP76, MCTP1, FCMR, TLCD5, NDRG1, EPB41L4B, CEP78, NACC2, SPOCD1, GMNN, GEM, PKIA, RYR1, CATSPER1, PYROXD1
